ADM
Homo sapiens, Harmonizome dataset LINCS L1000 CMAP CRISPR Knockout Consensus Signatures

adrenomedullin. The protein encoded by this gene is a preprohormone which is cleaved to form two biologically active peptides, adrenomedullin and proadrenomedullin N-terminal 20 peptide. Adrenomedullin is a 52 aa peptide with several functions, including vasodilation, regulation of hormone secretion, promotion of angiogenesis, and antimicrobial activity. The antimicrobial activity is antibacterial, as the peptide has been shown to kill E. coli and S. aureus at low concentration. [provided by RefSeq, Aug 2014] (NCBI Entrez Gene Database, 133)

Link: https://ncbi.nlm.nih.gov/gene/133
Set type: gene perturbation
Association: gene-gene associations by differential expression of gene A following perturbation of gene B
Measurement: gene expression by L1000 assay

Increased expression (250):
MAP7, OLFM1, CXCL14, ENPP2, IMPA2, LSM5, TPBG, RGS5, PBX1, SELENOP, CTSZ, RTN2, CLU, ATP1A2, TFF3, PRDX2, TMSB15A, FHL1, HIP1, NFASC, CGA, TFF1, SUB1, EEF1A2, PTGIS,
LMNB1, TRIP13, FOXF1, NANOG, NES, NDNF, MYH11, OIP5, F13A1, ITM2A, SEMA6A, TFDP1, HMGB2, RASSF2, ANP32E, PDZK1, PODXL, HSPB8, GINS2, CHEK1, MAP2K6, SLC39A6, TMEM176B, NLGN4X, FGFR3,
SALL2, SRSF1, PBX3, NAE1, AKAP8, PCSK1, AQP1, SDC2, TMEM47, COL3A1, NCAPD3, NUDT21, NOVA1, ASCL1, CFD, LYZ, NPR3, FABP7, ZDHHC6, CBX1, BEX1, HELLS, SNX7, FXYD6, DACH1,
DLGAP5, MSANTD2, FUBP1, EXOC5, GPM6A, MCM5, LIG1, VWF, ACTB, NR2F1, GPR37, MB, ISOC1, B3GALNT1, XPO7, IL17RB, MPPED2, PCSK5, NTRK2, MCF2L, HNRNPA3, AUTS2, FBP1, ZNF423, HNRNPA2B1,
SPARCL1, POLE2, HMGB1, DPYSL3, PDLIM3, PRKD3, LRP2, PDGFD, SCGB2A1, TNNT1, TYROBP, CYP2B6, CPA3, NEFH, IRX5, ALPL, CA9, SRC, KIF20A, MYBPC1, DNMT3B, SKP2, CDC20, FCER1A, CRIP1,
ACKR3, CHGB, CDCA4, HADHA, ANOS1, FTO, LPCAT1, SPC25, KIF14, TMEM176A, LRIG1, TAF9B, PTPN13, HS3ST1, NQO2, DEPDC1, TAGLN, CEP43, MAP3K5, PKIA, CCNA2, ACTC1, AMD1, PTP4A2, PRKDC,
SCGB1D2, CLC, DKK2, ICMT, SET, SNRPD1, CFH, PSRC1, UNG, SRSF5, CRABP1, RASA4, RET, IPO5, PPP1CB, DHFR, ASF1B, CRLF3, DCK, CPE, FKTN, ABHD17B, FASN, EML4, PAFAH1B1,
ADIRF, OPHN1, MFAP2, CETN3, CACNA2D2, BCLAF1, ACTG2, ADGRL2, FSTL1, DZIP1, SCD, TXN, SLC27A2, TPM2, HOXA5, EDN3, SRSF6, HEY2, FAT4, SOX11, MDFIC, ADAM28, LGALS1, DIXDC1, ARMCX2,
CPVL, SEPTIN10, FBXO11, GTSE1, SLC17A3, STON1, INSR, ZBTB18, H2AZ1, AKAP7, KCNE4, MAB21L2, FAM169A, SCAMP1, PTPRN2, DES, TPM3, GPR183, HAT1, CH25H, CCL14, FNBP1, MN1, MSX1, PELI1,
CHN1, TTC39A, ACAD8, PDE4B, RHOH, SCRG1, POSTN, NASP, NEBL, SPA17, ACYP1, NTS, CARTPT, WFDC1, HOXB5, SYNM, SEPHS1, B3GNT1, KLHL23, MYH2, BUB1, RUSC1, BZW1, GSTT1, CENPX

Decreased expression (249):
HSPA1A, LCN2, SLPI, RNF167, DNAJA3, MMP1, CCL20, AMDHD2, TM4SF1, MAGEA3, PEG10, MT1G, GPRC5A, IFI6, CFB, IFI27, CDKN1A, SERPINB2, FN1, MX1, INHBA, KRT14, CXCL8, GADD45A, KLK11,
VGLL4, BIRC3, PIEZO1, DSP, TNFRSF12A, JCHAIN, PRAME, KLK10, SNAI2, PARP12, MT1HL1, KYNU, CXCL2, BIK, LEF1, RELB, IFIH1, DNAJB2, MT1H, POU2AF1, CCL5, FGG, ALOX5, DEFB1, MICAL2,
HSPA6, ISG15, INPP4B, FGB, TIPARP, TNFSF10, ATF3, PLK2, PTK2B, FOXD1, MT2A, TGFBI, NUPR1, TFPI2, JUP, JAG1, LAMC2, SLC39A14, CYP1B1, MT1X, UBE2L6, H2BC5, LBH, VEGFA, MMP7,
IFIT3, NEU1, UCHL1, HMOX1, RTP4, NT5E, GPNMB, SNHG32, KRT15, QPCT, ZNF91, GEM, CTSD, H2BC12, KRT17, H1-2, MX2, POLDIP2, MMP11, ATP6V1E1, USP18, DNAJB1, IFI44L, PDZK1IP1, TAPBP,
KRT6A, IKZF1, SAT1, MAGEA10, CLDN1, HTRA1, HERC6, COMT, APOBEC3B, CXCL10, PPP1R15A, ABHD4, MZB1, PICALM, TPP1, SLC18A1, COCH, TSPAN15, CXCL1, MT1F, CD55, FKBP11, COL9A2, PSMF1, PIK3CD,
HSPB1, SCEL, AKAP12, FXYD3, DDIT3, JUNB, LPAR6, GRN, ATP6V0E1, H2AC6, ISG20, TRAPPC6A, CLTB, KRT16, TAX1BP3, MT1E, AEBP1, GALNT1, TNFSF9, IRF7, NVL, SERPINE1, EMP1, CYP1A1, CD70,
MYH9, RRS1, SPOCK2, TNFSF4, LYPD1, LIF, NID2, COMMD3, CTBS, SOX4, AKAP9, FXYD5, IPO13, CTSA, RALA, SGCE, ITGAV, CHPT1, KLK1, PI3, SP110, ELF4, KLHL24, IL2RG, CD7,
MAGEA12, SSX1, RPS27L, CXCL11, HSPG2, ZMAT3, SLC35A3, GPR137B, MIA, MMP14, XAF1, CLCN7, LRRC15, TNFAIP3, LAMB3, APOL1, MAGEA4, TACSTD2, FOSL2, HSPH1, PANK2, P4HA2, BTN3A3, LGALS3BP, IKBKE,
ACTN1, PXDC1, NBAS, MLLT11, TNS3, CD19, REEP5, TNIP1, TMEM59, LRRC8D, RRBP1, HSPA2, GCNT3, MICA, STAT1, ELOVL5, TASP1, ARHGEF18, ETHE1, PERP, NAGK, SH3GLB1, SQSTM1, IER5, CYP27B1,
OSGIN1, RGS4, MINK1, TMEM132A, C3, GP1BB, ROBO1, DUSP14, PSMB9, OAS2, SEPHS2, SLC25A14, ALDH3B1, CA12, ITGA3, OAS1, ZBED2, IGF2R, GATA6, PMEPA1, USP3, RTCA, ORMDL2, MCOLN1
